Gene list: CPC020 MCF7 24H-BRD-K50234570-10.0
Species: Homo sapiens
Database: Enrichr library LINCS L1000 Chem Pert
Set type: genes differentially expressed after treatment with a drug or compound
Resource: https://clue.io/

Up-regulated or higher (114):
AASS, ACTG1, ADCYAP1, ADH5, AGL, AKAP9, AKR1B1, ALDH3A1, ALG12, ANKRA2, APOE, ARHGEF10, ARID1A, ASB4, ATRAID, AVPR2, BAP1, BSPRY, C11orf71, CACNA2D3, CACNG5, CALU, CAPG, CCDC59, CCL25,
CCND1, CCR9, CD44, CDHR1, CEP68, CFH, CLDN7, CLU, COBL, CORO1A, CRKL, CRTC3, CRY2, CYP1A2, DENND2D, DICER1, DMD, DNAJC24, DTL, EDEM3, ENDOU, ENSA, EPHA3, EPS8, ERG,
ERLIN1, ETV2, FAM234B, FBXL12, FOXC2, FOXRED2, GABRB3, GSC2, HEBP1, HEMK1, HINT1, HNF4G, HNRNPH2, HSP90B1, HSPG2, IFNGR1, IGHM, IL16, IRS1, JPT2, KAT7, KHDRBS3, KIAA0319, KNL1, LILRB3,
LMX1B, LOXL1, MAU2, MBNL1, MELK, MIA2, MPC2, MVB12B, NABP1, NPAS1, NPBWR2, NR2F6, NREP, OGFRL1, OR2J3, PCLAF, PHGDH, PKP3, PLCE1, PMP22, POLE2, PPP6R1, PRC1, PRCP, PRY,
PTK2B, RINT1, RITA1, SH3BP5, SPACA9, STIMATE, TBC1D1, TLL2, TOMM70, UBQLN2, VWA7, ZNF586, ZXDB, ZXDC

Down-regulated or lower (158):
DNAH17, AGK, NET1, DUSP3, BLMH, FBRS, ASB4, SHB, CLN5, CD4, DSP, USP14, DTNB, DOCK2, CACFD1, ABCD1, ATF7IP, EGFR, DNAJA2, PRB1, EBP, C14orf93, PUM2, CDHR5, GAR1,
FIRRM, GUK1, NCK2, WSB1, ZNF862, CLEC5A, ADAM5, STAT5B, TSC22D3, CD8B, FADS3, BCLAF1, ASB1, ALDH3B1, ALAD, MYL9, BCL6, RETREG2, CACNA2D1, CAPNS1, CYP1A1, DICER1, ARHGAP35, MSH6, ELK1,
DDX27, ANXA11, CASP2, BCL7A, CDC14A, ATXN7L1, ELP5, ST3GAL5, CLNS1A, ESRRA, SATB1, ALDH9A1, FMO2, DNAH3, GIPC1, CRB1, ALDOA, ALDH1B1, ZNF451, NRP1, EPX, ADI1, CD3G, BABAM2, SUGCT,
CD207, CDS2, DAXX, ACTR5, CLPP, ADRB2, ZMYM2, TPD52L2, AASDHPPT, TGFBR2, DHRS2, ARIH2, CAPN3, HROB, CAPN9, ZNF91, NR2F6, EMC9, DYNLL1, GRB14, PRKCI, CASP10, LRRC41, DPY19L2P2, CSTF1,
DNAJC4, BCAR3, ASMT, CLSTN1, FPGS, ADAMTS9, CRYAB, GPR161, CBLB, BCAP29, EFCAB14, RPS6KA1, CHIC2, ATP6V1D, LINC01565, DEGS1, WIPF2, ARL6IP4, IGFBP1, LSR, ATP2A3, MAPKBP1, ZNF821, ADCY1, CDKN1A,
CTDSP2, ZNF83, POP4, TOR1A, CDK2, ELAVL4, BID, KBTBD11, CTNNA1, PSME1, FAM184A, ANAPC5, GNPAT, CHKB, EXO5, COPB2, ALDOC, KIFBP, ARRB2, AP3S2, ELK4, CAPN2, CACNG2, TIMM17B, HYOU1,
CACNA1I, CDC25A, LBR, NIBAN1, GOLGB1, CLEC1B, CALM3, CNOT4
